Organism: Homo sapiens
Source: Enrichr library LINCS L1000 Chem Pert Consensus Sigs
Set type: genes differentially expressed after treatment with a drug or compound
Resource: https://maayanlab.cloud/sigcom-lincs/#/Download

Up-regulated or higher (245):
ACD, ACIN1, ACSL1, ACSL5, ADAM9, ADAMTS5, AGT, AHSA1, AIM2, AKR1C2, AMIGO2, ANXA3, AP3D1, AQP3, AREG, ARHGEF28, AZU1, BAK1, BEX1, BMP4, BOP1, BPGM, BRD2, BSPRY, C3AR1,
CALML3, CALR, CAV2, CCDC85B, CCL20, CCL4, CCN1, CCN2, CD36, CDC123, CDC45, CDK14, CDKN1B, CEACAM5, CENPE, CGRRF1, CHL1, CHMP7, CHST2, CISD1, CLASRP, CLDN15, CNN3, CPE, CSTA,
CTSD, CTSG, CXADR, CXCL1, CXCL10, CXCL2, CXCL3, CYTIP, DAXX, DHRS2, DHX16, DKK1, DNAJB6, DNM1L, DOCK10, DSP, DUSP1, DUSP2, EGR1, ELANE, ELP1, ENAH, EXT2, F2RL1, FABP4,
FASN, FCGBP, FGA, FGB, FGFBP1, FILIP1L, FLT3, FOSL1, FOXD1, G3BP1, GAB2, GBP2, GDPD5, GLA, GMPS, GNA11, GNA15, GNAI1, GPI, GPX2, GPX4, GSTA1, HEPH, HERC5, HLA-F,
HMG20B, HOXC6, HS2ST1, HSF1, HSPA1A, HSPA4L, HTR3A, HYOU1, ID2, ID4, IER3, IFI27, IL1A, INHBB, INSM1, ITGA5, ITGA6, JADE2, KAT6A, KCTD12, KLC2, KLF6, KLK8, KRT14, KRT18,
KRT6A, KRT7, KRT8, KYNU, LAIR1, LAMA4, LASP1, LIMA1, LOXL2, LSM5, LSM7, LYZ, MAGEA12, MAGEA3, MAGEA6, MAP2K2, MCAM, MCM10, MCM5, MDFIC, MET, MEX3D, MMP19, MNAT1, MPHOSPH6,
MPO, MPZL2, MT1X, MTA1, MX1, MXRA7, NCOA3, NFKBIA, NR3C1, NUP205, NXT2, OXCT1, P4HB, PBX3, PCDH17, PCK1, PFKP, PFN2, PHLDA1, PKM, PLAAT3, PLK2, PLOD2, PLPP2, PLS3,
PLXDC1, POLR2E, PPP1R14B, PPP4C, PRKACA, PRTN3, PSMC5, PSMD11, PTGER3, PUF60, R3HDM4, RAB31, RANBP1, REXO2, RGS1, RING1, RIPK2, RNASE3, RNPS1, RPP38, S100A2, S100A7, S100A9, SAMSN1, SCG2,
SERPINB5, SERPINI1, SFN, SHC1, SLC16A2, SLC25A1, SLC2A1, SLC37A4, SLC4A2, SMTN, SNRPA, SNRPF, SNX10, SORL1, SOX9, SPRR1B, ST3GAL5, ST6GAL1, STAP1, STAT1, STK10, STK17A, SUPV3L1, TAP1, TCTA,
TDO2, TES, TIMELESS, TIMP4, TIPARP, TK1, TLE5, TLK2, TLR4, TM4SF1, TNFAIP6, TOB2, TOX3, UBE2S, UBE3C, VNN1, XPO7, ZC3H12A, ZEB2, ZYX

Down-regulated or lower (249):
ABCC3, ACAT2, ACP5, ACTA1, ADD3, ALDH1A3, ALDH3A2, ALOX5, ANPEP, ANXA11, AP1S2, AP2A2, AQP1, ARFGAP3, ARNT2, ARPC1B, ASNS, ATP2A2, AUTS2, BAG3, BIN1, BIRC2, BIRC3, BPHL, BTBD3,
BZW2, C1R, CCDC92, CCL22, CD320, CD48, CD9, CDC37L1, CEBPZ, CKM, CLCA4, CLEC10A, COA3, COL4A3, COL4A6, COL6A1, COL6A3, COPS7A, CPM, CREB1, CRISPLD2, CST3, CUX2, CXCL12, CXCL13,
DAPK1, DCLK1, DEPTOR, DES, DPYSL2, DSTN, E2F2, ECM1, EFHC2, EHF, EIF4A1, EIF5, EIF5A, EMP1, ENOSF1, EPHA4, EYA2, FABP3, FABP7, FAM107A, FAM171A1, FASTKD5, FBLN1, FBLN5, FBN2,
FCER1A, FIS1, FKBP11, FOLR1, FOXC1, FST, FZD7, GALNT6, GAS7, GFRA1, GPM6B, GPRC5A, GPX1, GPX3, GREB1, GSPT2, GTPBP8, HLA-DQA1, HNRNPH3, HPGD, HSD11B1, HSPA2, HSPB8, HSPG2, IFITM1,
IGFBP2, IGFBP4, IL13RA2, IL1R1, IL6ST, INSIG1, IQGAP2, JAG1, JCHAIN, KAT6B, KIF1B, KIFAP3, KLHL41, KRT19, LDB3, LEF1, LEFTY1, LGALS2, LMO3, LPAR1, LST1, LTBP1, LUM, LY96, MAOA,
MARCKSL1, MARCO, MB, MDK, ME2, MIS12, MLPH, MMP3, MMP7, MOXD1, MPC1, MPRIP, MRPL57, MS4A1, MT1M, MTMR1, MYB, MYBPC1, MYCN, MYL1, MYL2, MYOT, NAMPT, NBL1, NCBP2,
NDP, NDUFAF1, NELL2, NPR3, NPY, NPY1R, NRCAM, NRN1, NRP1, NUSAP1, OLFM4, PAPSS2, PBX1, PCLO, PDIA3, PDZD8, PLAAT4, PLBD1, PLGRKT, PLP1, PLPP3, PLTP, PMVK, PNMA8A, PPIC,
PRAME, PREPL, PRKAR2B, PRKCB, PRSS8, PRUNE2, PSIP1, PSMD10, PTP4A1, PTP4A2, QDPR, QPCT, RAB22A, RARRES1, RASGRP1, RBM47, RGS10, RIOK3, RNASET2, RNF167, RPIA, RPS6KA5, S100P, SCGB1A1, SCGB1D2,
SCNN1A, SCUBE2, SELENOW, SEMA6A, SERPINA3, SH3BGRL, SLC15A2, SLC1A1, SLC24A3, SLC30A9, SLC35E2B, SLC47A1, SLC7A1, SLC7A7, SLIT2, SORBS2, SRPX, STEAP1, STMN2, STOM, SUCLG2, TBX3, TFAP2C, TFPI2, TGM2,
TMEM230, TMEM243, TNNC1, TNNC2, TOX, TPD52, TPD52L1, TPSAB1, TPSB2, TRAF5, TRAM1, TRIB2, TSPAN4, TSPAN7, TTC19, TTN, TXNIP, UGCG, UGDH, VDAC1, WASL, YBX3, YTHDF1, ZNF232

Gene list: GALR1 M617
